ARNTL KO MOUSE GSE27079 CREEDSID GENE 2710 UP
Mus musculus (genes given as human orthologs), ChEA3 benchmark signatures

Content: genes that go up after a single transcription factor is knocked out, knocked down or overexpressed (GEO study)

Genes (179):
ABCG2, ABHD12B, ACADL, ACP5, ACTA2, ADAM8, ADGRF5, ADGRG7, AGPAT3, ALAD, ALDH1L1, AMOTL2, ASF1B, ATP6V1G3, AURKB, BIRC5, BUB1, C1QTNF1, CCL20, CCNA2, CDC42EP3, CDCA3, CDCA5, CDCA8, CDK1,
CDO1, CENPW, CHN2, CHST12, COL6A1, CPE, CRIP1, CRY1, CTH, CXCL14, DEFB1, DEPDC7, DIPK1A, DPYSL3, DTX4, DUSP6, EEIG1, ENPP6, EPGN, ESCO2, ESR1, FAH, FHL3, FJX1, FN1,
GABRR3, GDPD3, GNB5, GOT1, GPHA2, GRK3, GSDMC, H1-1, H1-5, H19, H2AC21, H2AC7, H2BC13, H2BC14, H2BC3, H2BC7, H2BC9, H2BP2, H3C10, H3C11, H3C2, H3C3, H3C8, H4C1, H4C11,
H4C14, H4C16, H4C2, H4C3, H4C4, H4C6, H4C8, H4C9, HBEGF, HDDC3, HDHD3, HMGCS2, HPGD, HS3ST6, ICA1, IGF2BP2, IGFBP2, IGKC, IL18R1, IMPA2, IQGAP3, IRX4, JUN, KIF22, KIF2C,
LDLRAD3, LEPROTL1, LGALS3BP, LGALS9, LY6E, MARCKS, MASTL, MCAM, MELK, MGMT, MGST3, MLKL, MMP14, MMP3, MTHFD2, MUC15, NBL1, NEK7, NFIL3, NLRP10, NPAS2, NQO1, NUF2, NUSAP1, OLFML2A,
OSGIN1, OTULIN, PBK, PCBD1, PDGFC, PGLYRP4, PLA2G7, PLEKHB2, PLK1, PLXND1, PROSER2, PRXL2A, PTGS2, PXDC1, PYGL, RAB40B, RASSF6, RDH12, RERG, RGS2, RIGI, RORC, RRAS2, RRM2, RTP4,
S1PR3, SERINC2, SHCBP1, SLC38A4, SOWAHC, SP110, SPARC, SPC24, SPC25, SPON2, TEX15, TEX38, THBD, THY1, TIMP2, TLCD4, TMEM98, TMSB10, TNFRSF12A, TNFRSF21, TRPC4, TSPO, TTC9, TUBA8, UBASH3B,
UBE2C, VLDLR, ZC3H12C, ZMAT4
